# BRD-K97741413

Organism: Homo sapiens
Source: Harmonizome dataset LINCS L1000 CMAP Chemical Perturbation Consensus Signatures
Set type: small molecule perturbation
Association: gene-small molecule associations by differential expression of gene following small molecule perturbation
Measurement: gene expression by L1000 assay

Increased expression (228):
HLA-F, SLC29A3, HLA-C, RNASET2, TRPV1, FIG4, MTHFD2, PLOD3, ARF1, PIP, MAN2B2, MLEC, PTTG1IP, MON1B, HLA-B, EP400, CXCR4, TOMM20, CD72, LMAN2L, CAMTA1, WARS1, UNC13B, NRCAM, EEF2,
USP11, RNMT, TRAFD1, IDH1, RNF38, PNP, PIGT, GNRH1, ANAPC5, WRN, H2AP, ASTN2, SRD5A1, FOXN3, VSIG10, SARAF, RPL6, ARSD, MBL1P, GH1, TUBB3, PPP1R7, AGMAT, TUBB2B, CTNS,
PLOD1, PEX6, SERHL2, DPYSL2, ATP5F1B, COG7, MPPE1, IRF1, ADCYAP1R1, HCP5, EZR, SDHA, RIMS3, CIT, NDRG4, CA5BP1, PRKX, TBX19, TNFRSF11A, TMEFF1, ZZEF1, AP3B2, TMEM8B, TMEM120B, KIF22,
ZIC3, FDFT1, EIF4G2, AHCYL2, ZNF175, KCNK12, ELAPOR1, SCAMP3, SH3BGRL3, BLCAP, CNNM2, FADS3, NUCB2, NLRP2, GRN, EIF4A1, RPLP0, SERINC3, MAB21L1, IRF3, CLN3, HLA-G, TUBB4B, S1PR2, RPL28,
HECTD3, PTCH1, ECH1, RPLP1, CD81, HSD17B3, DHRS2, TTC39A, DNAJC6, OAZ1, MAP2K6, ASAP3, PCBD1, ASTN1, NAA16, MYH6, INPP4A, BCOR, FNDC11, SGPL1, KDM4C, PAK3, ATP6AP1, SLC38A1, CPNE3,
ANKZF1, ATP1A3, TPK1, CA5B, ST6GALNAC4, CCNJ, PAMR1, RAP1GAP2, DHTKD1, NAAA, RUNX1T1, TRAK1, RPS27, PABPC3, ALDH3B2, PRKAR2B, ACSM1, FTL, PTPN6, MICAL1, ATP2C2, FAR2, PLXNA3, MCOLN3, SLC6A9,
CNR1, BPY2, SLC48A1, KLF8, OXCT1, SCGB2A2, MYCL, PSEN2, CDK5R2, TTC19, CS, PTEN, ACO2, CCDC22, PDIA6, MAPK8IP1, DNMT3B, ERAL1, UBA1, PDK3, TM7SF2, STAC, CEMIP2, ITPR2, L1CAM,
PBX3, CNGA3, LRPAP1, KIAA0513, CEP85, CPE, ATP6V0A4, SMAD9, EZH1, ATF6B, SCAMP2, NRG2, NONO, ARAF, HSPH1, KIF11, ZNF211, CIITA, ENDOD1, SPAG5, SV2C, ATXN2L, PPIP5K1, TAP1, MYBL2,
TEX28, PDCD2, WHRN, HLA-E, LRRC8E, NAALAD2, ZNF468, ANKRD13C-DT, PNPLA6, ZSCAN5A, SEC61A1, CREG1, HTATIP2, SAYSD1, PDE6D, KEL, SLC25A1, SHROOM2, ABCF3, SNRNP200, SNX17, TOX, NEU1, RPL18, MAPRE2,
ASXL1, SAP30L, MYL7

Decreased expression (261):
SNRPF, FAM153A, ADAM8, DERA, ELK4, MRPL46, CCL7, RPS15A, RAB23, NDUFA6, PDGFC, AQP9, TM4SF4, ADAM30, CLEC4E, TIMM9, EPHB4, RBX1, CPN1, UFSP2, ATP5PO, SHBG, HTR2B, IL33, FAM66D,
CSF3R, ESF1, THBS2, NDUFS4, SNRPD1, PLS3, PTRH2, PTGDR2, CCR1, THOC7, PLSCR4, KIF26B, GNA12, SPP2, NR1I3, MAGOHB, SFN, B4GALNT1, TEX30, PUS3, ZNF512B, ADAM9, NOL11, TRIM17, IFI16,
UTP11, AOC3, RNPS1, COLEC10, PCDHGB5, ABCC9, FGB, PLN, CEP63, PTGS2, NOP10, CDH7, PPCDC, CEL, LAMTOR5, BCHE, PROZ, NDUFC1, CCL16, ELOB, FILIP1L, MAB21L4, MRPL33, CYP2A13, MRPL35,
CPA3, XYLB, POLR3K, MAN1A2, IL9R, COL3A1, TNFRSF8, ASPN, MRPL57, TIMM13, BAAT, OLIG2, SEC23A, KCNJ8, EMILIN1, RAB25, PSMB2, CYP4F3, TIMM8B, CRYGB, PGM5, RPS21, METTL1, MEPE, RBMX2,
CRLF2, C3AR1, SMC4, DYRK4, UMPS, LAMA5, EXOC6B, RPS3A, FCGR2A, EML3, CYP2C9, TCF21, PCP4, PTPRO, LAD1, GABRR2, RPL26L1, PSMA4, HNF4A, TMEM186, PDXK, PDE8B, SNRPG, PKDREJ, CCDC51,
DCTD, SPARC, GSTO1, SSX7, CYP2A6, CLSPN, ENTPD1, ATP5MG, LAMB1, MRGBP, LPA, FPR2, F9, BAG2, MRPS11, MET, TMEM258, HOPX, UEVLD, TMEM134, SNAPC5, MICAL2, TZMP1, HOXD13, CLPX,
KRIT1, SNAI2, AQP2, ANAPC10, RNF13, AGGF1, PLCL1, TNFSF8, GPHN, F12, NSA2, LYZL6, SLC11A1, SAA3P, ABCE1, PACSIN3, COXFA4, PRDM11, GINS1, ARF6, RFPL3, TRPV5, STEAP1, SLC10A1, UBE2I,
MST1, CRYBB1, NDUFB3, DPY19L2P2, SMARCE1, COPS4, AFM, XPA, GPR3, NIT2, PALB2, SLC34A1, HINT1, MOCS2, IGFBP4, PAXIP1, DUS4L, IDH3B, PSMA3, BGN, BCL2A1, SNRPA1, TNFRSF1A, LUM, RAD23A,
MYO5A, NAA50, F11, GGTLC2, HAO1, PLS1, PCID2, ATF1, MRPL39, PHKB, CYTIP, PTGIS, CCND1, NRG1, TPRKB, RTCB, H1-6, SULF1, PTPRK, ODR4, HSD17B11, MRPL58, NDUFB6, CNIH1, UBE2E1,
CRBN, PPWD1, GPN1, RTRAF, KIFC3, CIAPIN1, HGFAC, MSL1, MASP2, FGFBP1, NEMF, USP16, RASSF9, ZNF22, MUS81, SLC27A5, C7, ARHGAP6, B4GALT2, RFC4, EIF2S1, RRP15, GTF2A2, NEDD4, CTDSP2,
CEACAM3, N4BP1, TYRO3, DDX42, PLOD2, KRT6A, CCDC177, MRPS14, DHX35, VCAN, TAF1
